Organism: Homo sapiens
Source: Harmonizome dataset Tahoe Therapeutics Tahoe 100M Perturbation Atlas
Set type: drug perturbation
Association: gene-drug perturbation associations by differential expression of gene following drug perturbation
Measurement: gene expression by RNA-seq

Increased expression (100):
- PPP1R15A (protein phosphatase 1 regulatory subunit 15A)
- CTNNB1 (catenin beta 1)
- CTNND1 (catenin delta 1)
- HSP90AB1 (heat shock protein 90 alpha family class B member 1)
- FNDC3B (fibronectin type III domain containing 3B)
- HSPA8 (heat shock protein family A (Hsp70) member 8)
- KDM6A (lysine demethylase 6A)
- HNRNPA2B1 (heterogeneous nuclear ribonucleoprotein A2/B1)
- PLEC (plectin)
- AKAP12 (A-kinase anchoring protein 12)
- MYO5B (myosin VB)
- DCBLD2 (discoidin, CUB and LCCL domain containing 2)
- ARRDC3 (arrestin domain containing 3)
- FXR1 (FMR1 autosomal homolog 1)
- EPS8 (EGFR pathway substrate 8, signaling adaptor)
- SEMA3B (semaphorin 3B)
- SLC20A1 (solute carrier family 20 member 1)
- FAR1 (fatty acyl-CoA reductase 1)
- DSCAM (DS cell adhesion molecule)
- MYH9 (myosin heavy chain 9)
- USP3 (ubiquitin specific peptidase 3)
- SMURF1 (SMAD specific E3 ubiquitin protein ligase 1)
- MBOAT2 (membrane bound glycerophospholipid O-acyltransferase 2)
- ARHGAP32 (Rho GTPase activating protein 32)
- LMO7 (LIM domain 7)
- B4GALT5 (beta-1,4-galactosyltransferase 5)
- MXD1 (MAX dimerization protein 1)
- YWHAQ (tyrosine 3-monooxygenase/tryptophan 5-monooxygenase activation protein theta)
- GRB10 (growth factor receptor bound protein 10)
- TFG (trafficking from ER to golgi regulator)
- AHR (aryl hydrocarbon receptor)
- RREB1 (ras responsive element binding protein 1)
- AFDN (afadin, adherens junction formation factor)
- ITGB1 (integrin subunit beta 1)
- TXNRD1 (thioredoxin reductase 1)
- HNRNPH1 (heterogeneous nuclear ribonucleoprotein H1)
- RAB18 (RAB18, member RAS oncogene family)
- PPME1 (protein phosphatase methylesterase 1)
- DHX15 (DEAH-box helicase 15)
- NCKAP1 (NCK associated protein 1)
- ACSL3 (acyl-CoA synthetase long chain family member 3)
- MIER1 (MIER1 transcriptional regulator)
- RCN1 (reticulocalbin 1)
- SPTBN1 (spectrin beta, non-erythrocytic 1)
- USP9X (ubiquitin specific peptidase 9 X-linked)
- MEF2A (myocyte enhancer factor 2A)
- TMEM39A (transmembrane protein 39A)
- RPL3 (ribosomal protein L3)
- OSBPL9 (oxysterol binding protein like 9)
- GPCPD1 (glycerophosphocholine phosphodiesterase 1)
- B3GNT5 (UDP-GlcNAc:betaGal beta-1,3-N-acetylglucosaminyltransferase 5)
- CAPZA2 (capping actin protein of muscle Z-line subunit alpha 2)
- HNRNPH3 (heterogeneous nuclear ribonucleoprotein H3)
- GSK3B (glycogen synthase kinase 3 beta)
- KMT2E (lysine methyltransferase 2E (inactive))
- BCLAF1 (BCL2 associated transcription factor 1)
- MACF1 (microtubule actin crosslinking factor 1)
- CRY1 (cryptochrome circadian regulator 1)
- OGT (O-linked N-acetylglucosamine (GlcNAc) transferase)
- SLK (STE20 like kinase)
- ARHGAP12 (Rho GTPase activating protein 12)
- PLEKHF2 (pleckstrin homology and FYVE domain containing 2)
- ITPRID2 (ITPR interacting domain containing 2)
- PNN (pinin, desmosome associated protein)
- UBA6 (ubiquitin like modifier activating enzyme 6)
- ABI1 (abl interactor 1)
- ITGA2 (integrin subunit alpha 2)
- SLMAP (sarcolemma associated protein)
- MTMR3 (myotubularin related protein 3)
- TNIP1 (TNFAIP3 interacting protein 1)
- SARNP (SAP domain containing ribonucleoprotein)
- PPM1A (protein phosphatase, Mg2+/Mn2+ dependent 1A)
- USP24 (ubiquitin specific peptidase 24)
- H1-4 (H1.4 linker histone, cluster member)
- EIF5 (eukaryotic translation initiation factor 5)
- PPP4R1 (protein phosphatase 4 regulatory subunit 1)
- SPPL3 (signal peptide peptidase like 3)
- PARP12 (poly(ADP-ribose) polymerase family member 12)
- GADD45B (growth arrest and DNA damage inducible beta)
- ITCH (itchy E3 ubiquitin protein ligase)
- ERO1A (endoplasmic reticulum oxidoreductase 1 alpha)
- EEF1A1 (eukaryotic translation elongation factor 1 alpha 1)
- ERRFI1 (ERBB receptor feedback inhibitor 1)
- ADAM17 (ADAM metallopeptidase domain 17)
- AKAP13 (A-kinase anchoring protein 13)
- PSMD12 (proteasome 26S subunit, non-ATPase 12)
- RPS18 (ribosomal protein S18)
- PELI1 (pellino E3 ubiquitin protein ligase 1)
- LMTK2 (lemur tail kinase 2)
- EZH2 (enhancer of zeste 2 polycomb repressive complex 2 subunit)
- NDUFV2 (NADH:ubiquinone oxidoreductase core subunit V2)
- LUC7L3 (LUC7 like 3 pre-mRNA splicing factor)
- TSC22D2 (TSC22 domain family member 2)
- HBS1L (HBS1 like translational GTPase)
- AGFG1 (ArfGAP with FG repeats 1)
- STT3B (STT3 oligosaccharyltransferase complex catalytic subunit B)
- DPY19L1 (dpy-19 like C-mannosyltransferase 1)
- RABGGTB (Rab geranylgeranyltransferase subunit beta)
- ETNK1 (ethanolamine kinase 1)
- MDM2 (MDM2 proto-oncogene)

Decreased expression (100):
- FTL (ferritin light chain)
- GAPDH (glyceraldehyde-3-phosphate dehydrogenase)
- PTMA (prothymosin alpha)
- PABPC1 (poly(A) binding protein cytoplasmic 1)
- MAML2 (mastermind like transcriptional coactivator 2)
- GOLGA4 (golgin A4)
- TMSB10 (thymosin beta 10)
- LOC102724023 (glutamine amidotransferase class 1 domain containing 3B)
- RPL35A (ribosomal protein L35a)
- NFAT5 (nuclear factor of activated T cells 5)
- AGAP1 (ArfGAP with GTPase domain, ankyrin repeat and PH domain 1)
- PPDPF (pancreatic progenitor cell differentiation and proliferation factor)
- PTPRN2 (protein tyrosine phosphatase receptor type N2)
- ACTG1 (actin gamma 1)
- SDK1 (sidekick cell adhesion molecule 1)
- GNAS (GNAS complex locus)
- RPLP1 (ribosomal protein lateral stalk subunit P1)
- RPS21 (ribosomal protein S21)
- MACC1 (MET transcriptional regulator MACC1)
- ANXA2 (annexin A2)
- NCEH1 (neutral cholesterol ester hydrolase 1)
- RPS6 (ribosomal protein S6)
- DLG1 (discs large MAGUK scaffold protein 1)
- TPT1 (tumor protein, translationally-controlled 1)
- EHBP1 (EH domain binding protein 1)
- IMMP2L (inner mitochondrial membrane peptidase subunit 2)
- NFIA (nuclear factor I A)
- RPL12 (ribosomal protein L12)
- ANKHD1 (ankyrin repeat and KH domain containing 1)
- EPCAM (epithelial cell adhesion molecule)
- EGR1 (early growth response 1)
- BCL2L1 (BCL2 like 1)
- MGAT5 (alpha-1,6-mannosylglycoprotein 6-beta-N-acetylglucosaminyltransferase)
- TTC3 (tetratricopeptide repeat domain 3)
- PCLO (piccolo presynaptic cytomatrix protein)
- HSP90B1 (heat shock protein 90 beta family member 1)
- ZBTB20 (zinc finger and BTB domain containing 20)
- ROCK2 (Rho associated coiled-coil containing protein kinase 2)
- RPLP2 (ribosomal protein lateral stalk subunit P2)
- RPL28 (ribosomal protein L28)
- WWC1 (WW and C2 domain containing 1)
- CDC42BPA (CDC42 binding protein kinase alpha)
- S100A10 (S100 calcium binding protein A10)
- POLR2A (RNA polymerase II subunit A)
- PKP4 (plakophilin 4)
- NKD1 (NKD inhibitor of Wnt signaling pathway 1)
- EIF1 (eukaryotic translation initiation factor 1)
- FTH1 (ferritin heavy chain 1)
- RAB7A (RAB7A, member RAS oncogene family)
- RPL31 (ribosomal protein L31)
- RPS13 (ribosomal protein S13)
- NIPBL (NIPBL cohesin loading factor)
- KRT18 (keratin 18)
- HLA-A (major histocompatibility complex, class I, A)
- RPL8 (ribosomal protein L8)
- MKI67 (marker of proliferation Ki-67)
- LOC112694756 (uncharaterized LOC112694756)
- ASAP1 (ArfGAP with SH3 domain, ankyrin repeat and PH domain 1)
- STAT1 (signal transducer and activator of transcription 1)
- GSTP1 (glutathione S-transferase pi 1)
- RPS19 (ribosomal protein S19)
- ADNP (activity dependent neuroprotector homeobox)
- CCND1 (cyclin D1)
- SLC12A2 (solute carrier family 12 member 2)
- FBXO11 (F-box protein 11)
- B2M (beta-2-microglobulin)
- STAU1 (staufen double-stranded RNA binding protein 1)
- CST3 (cystatin C)
- MYOF (myoferlin)
- TPM4 (tropomyosin 4)
- TAF1D (TATA-box binding protein associated factor, RNA polymerase I subunit D)
- PATJ (PATJ crumbs cell polarity complex component)
- RPL19 (ribosomal protein L19)
- RALY (RALY heterogeneous nuclear ribonucleoprotein)
- TAX1BP1 (Tax1 binding protein 1)
- CALM2 (calmodulin 2)
- S100A9 (S100 calcium binding protein A9)
- RPL32 (ribosomal protein L32)
- RPS3 (ribosomal protein S3)
- SLC38A1 (solute carrier family 38 member 1)
- SMURF2 (SMAD specific E3 ubiquitin protein ligase 2)
- RPL13A (ribosomal protein L13a)
- OSBPL10 (oxysterol binding protein like 10)
- CENPF (centromere protein F)
- TOP2A (DNA topoisomerase II alpha)
- HSPA5 (heat shock protein family A (Hsp70) member 5)
- RPL37A (ribosomal protein L37a)
- SMYD3 (SET and MYND domain containing 3)
- IFRD1 (interferon related developmental regulator 1)
- IFITM1 (interferon induced transmembrane protein 1)
- IER3 (immediate early response 3)
- ARL6IP1 (ARL6 interacting reticulophagy regulator 1)
- PMEPA1 (prostate transmembrane protein, androgen induced 1)
- RPL34 (ribosomal protein L34)
- RPL18 (ribosomal protein L18)
- CTDSPL (CTD small phosphatase like)
- S100A6 (S100 calcium binding protein A6)
- ACTN4 (actinin alpha 4)
- PRRC2B (proline rich coiled-coil 2B)
- RPS25 (ribosomal protein S25)

Set: Pitavastatin (Calcium)_SW1417
Pitavastatin (Calcium) perturbation in SW1417 cell line (Tahoe Therapeutics)
